Set: Stromal Dpbs-Treated Fap Inhibitor-Treated GSE145473 1
Species: Mus musculus
Database: Enrichr library RNAseq Automatic GEO Signatures Mouse
Study: GSE145473
Set type: genes differentially expressed between conditions of a GEO RNA-seq study

Up-regulated or higher (250):
Tbc1d32, Popdc3, Cd52, H4c3, Chkb, Zfand2b, Tmem205, Tlr6, Usp10, Gbp6, Emg1, Dcp1b, Cox4i1, Eif2b2, Cd68, Ccn4, Mup14, Cdca3, Purg, Aldh1a7, Exosc3, Tbccd1, Taldo1, Cybb, Brd3,
Pja1, Bnip3l, Ifi27l2a, Ttr, Ints2, Dmac2l, Lrmda, Hsdl1, Emilin2, Aspm, Sptlc1, Timm17b, Prpf4, Rab42, Ttll11, Fmnl1, Mccc2, Snrpf, Meiob, 2410004B18Rik, Cdc20, Celf2, Dab2, Slc16a6, Top3b,
Garre1, Tnfaip8l1, Impdh2, Zfp938, Tmem62, Pigt, Pcbp3, Tsn, Zfand2a, Slc27a3, H2ac8, Dnajc24, Gm4962, Rtl8a, Engase, Slc22a23, Rbm19, Lnpk, Cep78, Carhsp1, Ric3, Lgals3bp, Bfsp2, Nadk2, Zfp593os,
Mbnl3, Rpl41, Otud6b, Ndufb2, Palld, Rps27rt, 5330438D12Rik, Fkbp1b, Abtb1, Rbm38, Arpp19, Bglap, Zfp763, Phf11d, Treml1, Ggct, Ube2t, Atp8a1, Gm12583, Lig1, Strap, Gem, Ltc4s, Slc38a5, Cachd1,
Npy, Ang, Zfp511, Rgs10, H2bc14, Kpna2, Taf1b, Oas1a, Zfp945, Setd2, Mex3b, Msn, Fam168a, Gm36189, Armc5, Lbhd1, Sp1, Smap1, Stmn2, Prmt3, Pcdh9, Slfn5, Vmn2r-ps20, Dipk1b, Has2,
Dna2, Ndufa10, Iqgap2, Icam4, Mrpl3, Trmt10b, Gpatch2l, Mboat1, Itga10, Gm44162, Srgn, Nfkbie, Btbd6, Amigo3, Rps26, Orc3, Pdzk1ip1, Atp8b4, Top3a, Dusp19, Gstm2, Cthrc1, Sult5a1, Arhgap45, Nudt19,
Sla, Cep72, Cpne3, Pbdc1, Orc1, Rpl30-ps9, Ndfip1, Lig4, Scml4, Plgrkt, Cdkl1, Mmab, Tmub2, Lypla2, Bglap2, Mettl23, Cxcl10, Sdsl, Ttc39c, Nfic, Rep15, Ldah, AI182371, Mpc1, Brca1,
Gm11472, Anxa4, Gm20708, Meis1, Lipt2, C1qtnf5, Cd74, Rpl10-ps1, Snrpd3, Zdhhc12, Aebp2, H3c2, Hes1, Mypop, Slc19a1, Gm14295, Cdpf1, Sdcbp, Samd13, Cfap74, Wfdc21, Rara, Ifi27, Mknk1, Sft2d3,
Ccrl2, Gm7332, Atp13a1, Zfp790, Dnajc2, Matn4, Slc25a25, AA413626, Med12l, Zfp94, Armc6, Nsun4, Spc25, Gstt2, Tpx2, Dhx29, Nudt7, Apod, Cdca7l, Pnpt1, Zfp236, Pop7, Nxf1, Ubap2, Cttnbp2,
Ppox, Fbf1, Siva1, Asb7, Creb3l1, Zfp956, Rtn3, Pomp, Lrrc42, Eif3h, Ddx41, Rnf185, Slc6a8, Rps6kb2, Brf1, Spry4, Tmcc3, Rbks, Alox5ap, Fkrp, Slc25a12, Tmem53, Drc10, Mmp8, Gata1

Down-regulated or lower (250):
4930529C04Rik, 5730455P16Rik, Aaas, Abl1, Acap3, Aco1, Acot2, Acrbp, Acss3, Agbl1, AI607873, Akap13, Akap17b, Akr1a1, Ammecr1, Anapc15, Ankle2, Apbb2, Apold1, Arglu1, Arhgef18, Arid1a, Arl5b, Arnt, Dok1,
Ash2l, Asxl2, Atp6v1g2, AW822252, Azi2, Baz1a, Baz1b, Baz2a, Birc6, Bod1, Brd2, Btaf1, Calb1, Cask, Ccar1, Ccdc60, Cdan1, Cdk6, Cebpz, Cfap45, Chd6, Chmp5, Chsy1, Clk1, Cmtm6,
Cnot10, Comt, Cpa6, Cpxm1, Crebbp, Csf1, Dag1, Dctn4, Ddx23, Dip2b, Dixdc1, Dnaja4, Donson, Dtl, Dusp18, Ecm2, Ehbp1, Ehd2, Epb41l5, Errfi1, Exosc6, Fam20c, Flvcr2, Flywch2, Foxp1,
Fus, G3bp1, G6pc3, Galntl6, Gba2, Gdf11, Gfra1, Gid8, Gigyf1, Gm13378, Gm15032, Gm15515, Gm19085, Gm38356, Gm4034, Gm42715, Gm42776, Golga2, Gpihbp1, Gvin2, H1f4, Habp4, Hmgxb3, Hnrnpul1, Hsp90ab1,
Id2, Idnk, Ifrd1, Ilf2, Ints7, Isg20l2, Jag1, Jmjd6, Kdm5b, Khdrbs1, Kidins220, Kif3a, Kiz, Kmt2d, Kpna1, Lama4, Leprotl1, Lifr, Lipe, Maml1, Mgmt, Micu3, Mlxip, Mov10, Mrgpre,
Mrpl32, Mta2, Mtrex, N4bp2l2, Nab2, Ncam1, Ncoa3, Nfia, Nid2, Nktr, Nlgn1, Nmt2, Nnt, Myc, Notch2, Npnt, Nr4a3, Nsd1, Nt5e, Ogn, Paip1, Pam, Pan3, Pcdhgb4, Pdcd4,
Pdzd8, Pecam1, Per3, Pikfyve, Polr2m, Ppfia1, Ppp1r12a, Ppp4r3a, Prr12, Pten, Ptpra, Ptprk, Qrich1, R3hdm4, Rap2b, Raph1, Rbm4b, Rbms3, Rdh13, Ret, Rfx3, Rnf170, Rrp8, Rsrc2, Samtor,
Scaf4, Scin, Sdc2, Sdc4, Sec23ip, Sec61a1, Sephs2, Sepsecs, Septin10, Septin11, Serinc5, Setbp1, Setd1b, Sf3b3, Sfrp1, Sfswap, Sgk1, Sh3rf1, Shisa5, Sik1, Slc25a1, Slc2a4rg-ps, Slc5a3, Slf2, Slpi,
Smco3, Snx16, Socs2, Sorl1, Spry2, Srsf10, Ssh2, Stard8, Stim2, Rp2, Stox2, Stx4a, Taf3, Tagap1, Tank, Tceanc2, Tet2, Tgfbr3, Thg1l, Tiparp, Tmem237, Tmem87a, Tmod1, Tob2, Tom1l2,
Topbp1, Trappc13, Trim3, Trim47, Trp53rka, Tshz1, Tshz3, Ttyh2, U2surp, Ubap2l, Usp37, Usp8, Vars1, Vps9d1, Wdr13, Wnk1, Wtap, Ypel2, Ythdf2, Zbtb1, Zbtb40, Zc3hav1l, Zfp354c, Zfp512b, Zfp691
